Set: Lca estimated eosrd proposed frequency, PMC5574398 (Table1)
Species: Homo sapiens
Database: Enrichr library Table Mining of CRISPR Studies
Study: PMC5574398
Set type: hits from tables of published CRISPR screens

Genes (18):
RD3, CABP4, IMPDH1, ALMS1, TULP1, OTX2, GDF6, CRX, CEP290, DTHD1, SPATA7, IFT140, KCNJ13, IFT38, IQCB1, LCA5, RPGRIP1, PRPH2
